# CPC006 A549 24H-hdac6 inhibitor isox-10.0

Organism: Homo sapiens
Source: Enrichr library LINCS L1000 Chem Pert
Set type: genes differentially expressed after treatment with a drug or compound
Resource: https://clue.io/

Up-regulated or higher (42):
LSM14A EPS8L1 PIK3R3 CCNB1 POU3F2 CCNA1 SOS2 VCAM1 HSPA4 ANKRA2 STX1A SNX6 STUM C1QB LST1 MEAK7 GLP2R DLGAP2 COPS7B STK10 PTK2B ECEL1 DST AKAP9 COPZ2
NRXN2 FAM182B CCNA2 XPO6 KCNF1 ANK2 ARSD PPP6R1 IKBKB BHMT2 ABCB6 CCKBR CCND2 NPM1 IGHM TAF1A TAF9B

Down-regulated or lower (56):
- ADAM5 (ADAM metallopeptidase domain 5 (pseudogene))
- ADSS2 (adenylosuccinate synthase 2)
- AKR1C1 (aldo-keto reductase family 1 member C1)
- ALX3 (ALX homeobox 3)
- AMD1 (adenosylmethionine decarboxylase 1)
- ANK2 (ankyrin 2)
- ANKRD36BP2 (ankyrin repeat domain 36B pseudogene 2)
- ASCL1 (achaete-scute family bHLH transcription factor 1)
- BLOC1S1 (biogenesis of lysosomal organelles complex 1 subunit 1)
- BSPRY (B-box and SPRY domain containing)
- CASP10 (caspase 10)
- CCL5 (C-C motif chemokine ligand 5)
- CCNF (cyclin F)
- CD207 (CD207 molecule)
- CENPC (centromere protein C)
- CHL1 (cell adhesion molecule L1 like)
- CIRBP (cold inducible RNA binding protein)
- CLCNKB (chloride voltage-gated channel Kb)
- CSF2RA (colony stimulating factor 2 receptor subunit alpha)
- CTSF (cathepsin F)
- DENR (density regulated re-initiation and release factor)
- DUSP3 (dual specificity phosphatase 3)
- EHMT1 (euchromatic histone lysine methyltransferase 1)
- EML3 (EMAP like 3)
- EMX1 (empty spiracles homeobox 1)
- EPB41L1 (erythrocyte membrane protein band 4.1 like 1)
- FAM163A (family with sequence similarity 163 member A)
- FKBP1A (FKBP prolyl isomerase 1A)
- FPGT (fucose-1-phosphate guanylyltransferase)
- FUBP1 (far upstream element binding protein 1)
- GFI1B (growth factor independent 1B transcriptional repressor)
- HFE (homeostatic iron regulator)
- HLA-DMA (major histocompatibility complex, class II, DM alpha)
- HROB (homologous recombination factor with OB-fold)
- HTATSF1 (HIV-1 Tat specific factor 1)
- IKBKE (inhibitor of nuclear factor kappa B kinase subunit epsilon)
- IL1A (interleukin 1 alpha)
- JMJD6 (jumonji domain containing 6, arginine demethylase and lysine hydroxylase)
- LDAH (lipid droplet associated hydrolase)
- MAPK13 (mitogen-activated protein kinase 13)
- MIF (macrophage migration inhibitory factor)
- MTCL1 (microtubule crosslinking factor 1)
- MYL9 (myosin light chain 9)
- NOS3 (nitric oxide synthase 3)
- PLEKHH3 (pleckstrin homology, MyTH4 and FERM domain containing H3)
- RFNG (RFNG O-fucosylpeptide 3-beta-N-acetylglucosaminyltransferase)
- RFX5 (regulatory factor X5)
- SHB (SH2 domain containing adaptor protein B)
- SLC27A3 (solute carrier family 27 member 3)
- STAT5B (signal transducer and activator of transcription 5B)
- TFDP1 (transcription factor Dp-1)
- TOP2A (DNA topoisomerase II alpha)
- UBE2L6 (ubiquitin conjugating enzyme E2 L6)
- UBE3C (ubiquitin protein ligase E3C)
- ZDHHC6 (zDHHC palmitoyltransferase 6)
- ZNF148 (zinc finger protein 148)
